Gene list: Cry2 Bclaf1-Mediated Stabilization Tmem176B GSE100898 1
Species: Mus musculus
Database: Enrichr library RNAseq Automatic GEO Signatures Mouse
Study: GSE100898
Set type: genes differentially expressed between conditions of a GEO RNA-seq study

Up-regulated or higher (250):
Nip7, Znrd2, Traf4, Odc1, Cox18, Trappc13, Apoo, Tdg-ps2, Get3, Pitpnm2, Ca12, Zfp961, Myo1h, Acsl4, Inava, Rhobtb2, Sco2, Gm14434, Gm6505, Gm10221, Hps3, Pfdn2, 9330151L19Rik, Mrpl46, Eme2,
Gm5913, Tmem14a, Gm5828, Irx3, Mterf1a, Rab40c, Btg3, Aen, Sytl2, Tlr3, Gpr179, Gm6682, Leng1, Pno1, Rps15a-ps6, Irf2, Gm15725, Ywhag, Mreg, A930003A15Rik, Myzap, Uhrf2, Fastkd2, Ccdc137, Wdr37,
1700030K09Rik, Dyrk1a, Ssx2ip, Nxf3, BC037034, Smarce1, Zfp65, Plcg2, Zfp422-ps, Chchd5, Intu, Pfn2, Gm38356, Gnl2, Amer1, Pigyl, Hbegf, Adprm, Reep2, Ak6, Dnajc11, Yrdc, Nipa2, AU041133, Tmtc2,
Zfp433, Rps6ka1, Zfp266, Aldh1l1, Gm10240, GM9864, Mab21l3, Gm14416, Cyth1, Per2, Gpat4, Zfp87, Pgam5, Cd200, Zfp973, Ap1ar, Rpl9-ps7, Zfp868, Kctd5, Commd8, Pthlh, Gtf2h1, B3gnt2, Cyrib, Lbx1,
Dpf2, Rap2c, Mtfp1, Urm1, Pik3r3, Thap1, Zbtb6, Kif9, Cox20, Gnl3, Pax7, Gm28036, Cdk20, B3gat3, Wdr18, Zfp1, Zfp429, Metap1d, Traf3, Ppargc1b, Dmxl2, Eef1e1, Dus4l, Zfp599, Mtrnr2l7,
Orc4, Eif1a, Tdg, Cul2, Cdk5r1, Gm6741, Nrip2, Chuk, Cyb5r4, Gm4335, Abcb6, Snupn, Rnf225, Actr3b, Zfp780b, Trac, Spag7, GM28285, Ube2v1, Pard6g, Dapk2, Slc30a6, Wdr75, Smug1, Zfp770,
Mtx3, Niban3, Stap2, Trak2, Arhgdig, Pam16l, Nagpa, Pisd-ps2, Terf2ip, Gm28043, Gm14322, Tbc1d1, Gm3436, Gm14421, Pigo, Abce1, Cbfb, Rbis, Lsm1, Gpn2, Wdr73, Zfp300, Lrp12, Fzd5, Fsaf1,
Slc7a6os, Dohh, Med19, Itsn2, Macc1, 3830403N18Rik, Asic1, Ikzf5, Duxbl1, Ibtk, Slc25a38, Eed, Zbed4, Pou2af3, Mrps18b, Gm15710, Zbtb26, Cep43, Zfp944, Eif2b4, Ctps1, Ahr, Slc60a2b, Pcdhb11, Rpf2,
Wrap73, Ano5, Plekhf2, Zbtb8os, Wdr12, Hoxb4, Scamp5, Mvb12a, Hba-a2, Nubp2, Tiam1, Rce1, Zcchc10, Dcaf8l, Gm45038, Gm15429, Ccdc174, Psmc5, Ippk, Zfp661, Robo2, Zfp74, Nol10, Trmt10a, Gm13370,
Wdr77, Abi3, Gm21992, Naa30, Det1, Gnl3l, Zfp960, Tcaf2, Gm10036, Osbpl3, Bid, Eaf1, Ubtd2, Mtf1, Samd9l, Gm15501, Ubfd1, Rnf115, Ddx31, 2900026A02Rik, Polr1b, Edrf1, Efnb1, AC149090.1, Blcap

Down-regulated or lower (250):
1810009A15Rik, 2310033P09Rik, 4931414P19Rik, AA986860, Abca7, Abcd4, Acd, Actg-ps1, Adcy9, Adpgk, Akap7, Angptl4, Ank, Aoc3, Arhgef25, Arsj, Asah2, Aspn, Atp8b2, Axl, Bach1, Bbs9, Bckdk, Bcl9l, Bicc1,
Blvrb, Bmi1, CAAA01147332.1, Camk2n2, Cant1, Capn5, Castor1, Cav1, Ccdc24, Ccl7, Ccser2, Cd109, Cd209c, Cdk2ap1rt, Cep131, Cetn4, Cfap68, Cish, Clca2, Clcc1, Cldn15, Cln3, Col16a1, Col4a1, Colec12,
Crabp1, Cry1, Cryzl1, Cyth3, Daglb, Ddb2, Ddr2, Dennd1a, Dixdc1, Dkk2, Dok4, Dpysl3, Drc2, Dynlt1-ps1, Ebf1, Eeig1, Efemp1, Egr1, Egr2, Eif2a, Emilin2, Emp1, Enpp1, Ephb6, Ergic2,
F3, Fam216a, Fam234b, Fbxl16, Fbxo11, Fbxo46, Fcsk, Flot1, Foxj2, Foxk1, Foxk2, Fuz, Galc, Gas1, Glcci1, Glt28d2, Glud1, Gm10108, Gm14308, Gm14387, Gm15801, Gm16042, Gm2026, GM20671, Gm20683,
Gm42857, Gm43540, Gm6563, Gm7367, Gm8741, Gm8783, Gm9027, Gng12, Gps2, H2-T23, H6pd, Hacd4, Hmox2, Hoxa11, Hs1bp3, Htatip2, Hyi, Ifi203, Ifit2, Igsf3, Itpkb, Jmjd8, Kansl2-ps, Kitl, Lacc1,
Ldah, Lox, Lrch4, Ltbp4, Ly6i, Lzts2, Mapk3, Mmp28, Mpst, Mras, Mterf1b, Mypop, Nadsyn1, Nanp, Nedd9, Nhsl1, Nicn1, Nme6, Nr2f1, Nras, Nrbf2, Nrp1, Nsmf, Ogn, Olfml2a,
Olfml3, Omd, Pagr1a, Palm, Pam16, Paqr7, Pcdhgc5, Pced1b, Pcgf3, Pdcd2, Phf21a, Pigb, Pik3c3, Pitx2, Plekha4, Plin4, Plscr4, Pofut1, Pogk, Pold4, Pomt1, Pou4f1, Ppm1m, Ppp1r12c, Ptch1,
Ptgfr, Ptgs1, Ptn, Rab11fip2, Rab3d, Rac1, Rapgefl1, Rbpj, Rbpj-ps3, Reep3, Rere, Rfng, Rfx2, Rhpn2, Rin1, Rnf145, Rnf38, Rnpepl1, Rps15a-ps5, Rps27a-ps3, Rras2, Samd4b, Sbf1, Sdccag8, Sec61g,
Sema6d, Serpinb8, Sgce, Sgpp1, Sh3bp5, Sh3gl3, Shc1, Sipa1l2, Ski, Slc19a1, Slc1a3, Slc25a39, Slc35d2, Slc35e1, Slc46a1, Slc52a2, Smarcc2, Sorbs3, Sox12, Spout1, Srp72, Stn1, Tab2, Tcea2, Tdrd3,
Tent2-ps1, Tgfbr3, Thbd, Thumpd2, Tmem19, Tmem243, Tnfrsf1a, Tnfsfm13, Trib2, Trmt10b, Ubap2, Ubb-ps, Uck1, Usp11, Vegfd, Vmac, Zer1, Zfp219, Zfp248, Zfp358, Zfp362, Zfp704, Zfp825, Zfp90, Zmat1
